BA-60-RH02_0.01uM
Homo sapiens, Harmonizome dataset NIBR DRUG-seq U2OS MoA Box Gene Expression Profiles

Dose=0.01uM, 3-(4-(8-Amino-3-tert-butylimidazo(1,5-a)pyrazin-1-yl)naphthalen-1-yl)-1-(3-(trifluoromethyl)phenyl)urea, IRE1 RNase Allosteric Inhibitor targeting ERN1 (Novartis, 73425700)

Link: https://pubchem.ncbi.nlm.nih.gov/compound/73425700
Set type: drug perturbation
Association: gene-drug perturbation associations by differential expression of gene following drug perturbation
Measurement: gene expression by RNA-seq

Increased expression (1):
- S100A6 (S100 calcium binding protein A6)

Decreased expression (5):
- MYL6 (myosin light chain 6)
- SF3B6 (splicing factor 3b subunit 6)
- CDC25B (cell division cycle 25B)
- NFKBIA (NFKB inhibitor alpha)
- RRM2 (ribonucleotide reductase regulatory subunit M2)
